# RFX2

Organism: Homo sapiens
Source: Harmonizome dataset CM4AI KOLF21J CRISPRi Gene Perturbation Atlas
Set type: gene perturbation
Association: gene-gene perturbation associations by differential expression of gene A following perturbation of gene B
Measurement: gene expression by RNA-seq

regulatory factor X, 2 (influences HLA class II expression). This gene is a member of the regulatory factor X gene family, which encodes transcription factors that contain a highly-conserved winged helix DNA binding domain. The protein encoded by this gene is structurally related to regulatory factors X1, X3, X4, and X5. It is a transcriptional activator that can bind DNA as a monomer or as a heterodimer with other RFX family members. This protein can bind to cis elements in the promoter of the IL-5 receptor alpha gene. Two transcript variants encoding different isoforms have been described for this gene, and both variants utilize alternative polyadenylation sites. [provided by RefSeq, Jul 2008] (NCBI Entrez Gene Database, 5990)

Increased expression (226):
APOL6, MYZAP, TRPV6, TRIM73, HTR3E, SPNS3, GPR12, NXPH3, WFDC8, CALHM3, SH3TC2, PSKH2, FOXE3, NOD2, CDSN, VAV1, OXER1, B3GNT8, OR2A1, NFAM1, STAP1, MEIKIN, CEACAM16, GPR50, ADRA2A,
CCL27, MLANA, ITK, JCHAIN, CD93, PDYN, PI16, OR2A42, CD160, PRELP, RXFP2, CAMP, CST11, SSTR1, TNFRSF9, C3orf22, PTGER4, ZNF518A, GMFG, RHOXF2, LONRF3, TAS2R13, GUCY2D, NCKAP1L, ARSF,
RRAD, HBA1, PAX3, LGI1, TUBB8, ADH1B, GPR20, FLI1, OR2B11, SCPPPQ1, CYP21A2, MYH7, TCERG1L, RD3, FRG2C, CFC1, ATP4B, KL, RNF183, GPR35, ROPN1L, NOTCH2NLB, CIMIP3, LOC124906010, C20orf204,
LY6L, DIPK1C, TRARG1, DIPK2B, ZAR1, CCDC42, CNTN6, LRIT3, CYP3A4, CALCA, CCR6, CHRD, ARL5C, RAB44, ACTL10, CFHR3, TFEC, INSRR, HNF1A, LTB, FRK, DDTL, FMR1NB, ABHD15, IL1R1,
C7orf57, CCR3, OR5P2, ITIH6, RGSL1, ENTPD8, C22orf42, EVPLL, P2RY13, LYL1, CHRM4, ISLR, COMP, FBXO47, RHAG, TRPM8, CD8A, VMO1, TRADD, TBXA2R, TSPAN32, CSTA, CST7, PCDHGB2, ADORA3,
CXCR2, NIM1K, MCIDAS, PHOSPHO1, ERMN, ERICH6B, RANBP3L, CGB2, HCAR1, TSKS, SAMD5, RIPPLY2, NCR3, ICAM2, TMEM255B, LYPD5, TMPPE, TEX26, TDO2, AMIGO3, C1orf105, CASQ2, SOST, MEPE, INSM1,
PRSS33, HTR1B, AGAP2, PRKAR1A, LYZL4, DMRT2, ANKRD2, TEX36, CDH17, TGM3, PLA2G1B, GPR151, OR4M2, DDX53, TMEM185B, CNIH4, PRXL2A, ATP6V1A, MRPL42, SLC25A14, FOXD3, CSTB, LGMN, CCBE1, ZNF655,
KIF1B, LSR, BCL2L14, THAP11, BEST1, DNAJA2, TMX4, CDCA3, MOCS2, PUDP, RBX1, SLC22A4, RUFY2, MAFA, R3HDM4, SLC23A1, PDE7B, LIN37, ADGRF5, TULP2, NDST1, GTPBP10, CLN6, DPH6, EPN1,
PIAS4, TXLNG, MEGF6, WDR53, PTK7, FECH, TMEM132B, THUMPD3, MPZL1, HYI, COPS6, TECR, TRIL, TLK1, STK25, INIP, TIPRL, PLEKHA4, LSM3, CRIP2, LYRM9, ALDH18A1, PLCL2, SHLD3, DHX58,
ZNF317

Decreased expression (118):
EDN1, SLC16A6, KCNA2, NOX1, GLOD5, MICALL2, ADTRP, BRDT, NRROS, F7, ADAT3, ZMYND19, TCF21, PLXNA2, FAM9B, ALDH8A1, HRC, MT1M, GAN, CLEC4G, DGAT2L6, ERVV-2, LY6H, CAPSL, GPC6,
LECT2, OR2A12, ODAD1, IL17RB, GOLGA6L4, THPO, VIT, CIMAP1D, TMEM132D, CX3CL1, NDST4, VWA3A, PCDHGA9, ZFP28, PON3, RUSC2, EFNB2, RAPGEF1, TRMT13, CLVS2, MSI1, SERF1B, TTPA, DYNC2LI1, EIF2B2,
LNPK, S100PBP, ISYNA1, RAD23B, NMI, OCEL1, BET1, SLC28A1, NKD2, CALR3, RAD50, R3HCC1L, MBNL3, CFAP100, CKMT1B, SHISAL2B, ZC3H6, C6orf118, CCSAP, POP4, TMEM109, MAF1, SMNDC1, GDPD5, STX18,
HBQ1, PWP1, NUP210L, VPS35L, RGS10, HEXIM2, CUL4B, BNIP3L, COL8A1, SNX18, RUNX1T1, CDK10, GADL1, RAB6B, TPO, SLC9A9, APOBEC3F, ZNF677, YY1, ZNF461, GLMP, JOSD1, CALHM2, MRO, POMC,
LINC02798, NELL1, DSCAML1, EFCAB8, PATL1, GLT8D2, CLOCK, OTUD5, CDK9, SCUBE3, PRRC2B, BAZ1B, SACK1E, PLEKHA7, SLC33A1, FBLN7, MAD2L1, AK4
